Set: Perturb_17595_KD_MPI_SRP355455
Species: Homo sapiens
Database: Harmonizome dataset PerturbAtlas Signatures of Differentially Expressed Genes for Gene Perturbations
Description: KD perturbation targeting MPI in TWNT-4 (human hepatic stellate cell) cell (Study accession: SRP355455) (PerturbAtlas)
Set type: gene perturbation
Association: gene-gene perturbation associations by differential expression of gene A following perturbation of gene B
Measurement: gene expression by RNA-seq

Increased expression (100):
GBP4, INHBA, IFITM1, BTC, ISG20, NCF2, DUSP10, CACNA1I, TFPI2, TNFSF10, TNIP3, CXCL8, CXCL3, CXCL1, CCL2, MX1, MX2, PDE4DIP, IL4I1, IFIT3, IFIT1, GBP1, C3AR1, CLDN14, SMTNL1,
CSF3, CSF2, IL7R, CREBRF, ATP2B1, GMPR, TLR3, SAT1, IL6, IDO1, ESM1, CLDN1, TNFSF13B, STC1, FNDC3A, PITX3, IL1B, ANGPTL1, GRIP2, RASGRP3, MMP3, GCH1, C11orf96, BATF2, EREG,
RSAD2, IL18BP, IL1A, CEMIP, HLA-F, CTSS, ZC3H12C, HERC5, IFI27, CCL20, SERPINB2, MSR1, IGF2BP1, ICAM1, ISG15, RIPK2, PNRC2, IFIH1, NEK7, CASP1, FMNL2, LGMN, RHBDF2, FST, USP18,
NFKBIZ, LGALS9, PLAAT4, ZC3H12A, C1S, KYNU, BST2, EPSTI1, GBP5, TBC1D7, CBX1, SLC15A3, CAMK2D, BDKRB1, RP2, RCSD1, TMEM140, IRAK2, EDNRB, CD274, RICTOR, IGFBP6, ACP7, HSH2D, NINJ1

Decreased expression (100):
COL12A1, TMEM119, MCM6, COTL1, THBS1, RFLNB, PRKCA, MXD3, SAPCD2, CPA4, RRM2, LIMK1, SDC1, VCAN, MKI67, SORCS3, ROR1, LMNB1, CLU, CCNF, CLDN11, PYCR1, TOP2A, CAV1, AKR1B10,
FN1, KIF20A, ADAMTS15, COL14A1, TERT, PRKDC, RPLP0, ATP8B1, OXTR, HMGB2, MYBL2, NCAPG2, DLGAP5, CDKN3, MCM4, RRM1, MXRA7, NCAPD2, TFRC, RPL3, COL1A2, NEGR1, DYNC2I2, SLC25A39, HACD2,
STMN1, CENPM, MAD2L1, CYBRD1, PTGFRN, FLNA, PRR11, RIN1, LMNB2, GALNT10, SPC25, ICMT, NT5DC2, ATP2B4, ANLN, ASF1B, ESCO2, UHRF1, TCF19, RAB3B, FEN1, MICAL2, TK1, H2AZ2, CDCA3,
PTPN14, LRRC2, ALDH18A1, JPT2, DDR2, FSCN1, BCAT2, IMPDH2, PTPRF, RPL21, TTPAL, EEF1A1, CCNG1, TYMS, HIC1, H2AX, KIF4A, CMBL, SETD7, LOXL1, FHL2, CDC6, DHCR24, TMEM97, MCM7
